# CRCGN010_HEPG2_24H:I17

Organism: Homo sapiens
Source: Harmonizome dataset Carcinogenome Chemical Perturbation Carcinogenicity Signatures
Set type: small molecule perturbation
Association: gene-small molecule perturbation associations by differential expression of gene following small molecule perturbation
Measurement: gene expression by L1000 assay

fenthion 1.35 um perturbation at 24 h in HEPG2 (Carcinogenome)

Increased expression (31):
ADRB2, CIAO3, DYNLT3, NR3C1, MLLT11, MNAT1, ADGRE5, ST3GAL5, KIFBP, NMU, CSK, GNAI1, PNKP, SMARCD2, RFNG, CASP2, LCN2, ABCC5, SSBP2, DDX10, MAN2B2, SFTPB, RRS1, CCL2, FOXD1,
GARRE1, NOSIP, SHB, HSPA8, FRG1, RMDN1

Decreased expression (77):
- OXA1L (OXA1L mitochondrial inner membrane insertase)
- HSD17B11 (hydroxysteroid 17-beta dehydrogenase 11)
- DNAJA3 (DnaJ heat shock protein family (Hsp40) member A3)
- PCNA (proliferating cell nuclear antigen)
- IARS2 (isoleucyl-tRNA synthetase 2, mitochondrial)
- ABL1 (ABL proto-oncogene 1, non-receptor tyrosine kinase)
- LDHD (lactate dehydrogenase D)
- UGDH (UDP-glucose 6-dehydrogenase)
- IDH1 (isocitrate dehydrogenase (NADP(+)) 1)
- LOC124907782 (dual specificity protein phosphatase 22)
- B4GAT1 (beta-1,4-glucuronyltransferase 1)
- VAT1 (vesicle amine transport 1)
- ZMIZ1 (zinc finger MIZ-type containing 1)
- RAI14 (retinoic acid induced 14)
- CNDP2 (carnosine dipeptidase 2)
- YME1L1 (YME1 like 1 ATPase)
- DENND2D (DENN domain containing 2D)
- GOLGA4 (golgin A4)
- MAPK13 (mitogen-activated protein kinase 13)
- THAP11 (THAP domain containing 11)
- PEG10 (paternally expressed 10)
- UCP1 (uncoupling protein 1)
- GUCA2B (guanylate cyclase activator 2B)
- SLC35F2 (solute carrier family 35 member F2)
- SUPV3L1 (Suv3 like RNA helicase)
- HEATR1 (HEAT repeat containing 1)
- ZNF586 (zinc finger protein 586)
- TSNAXIP1 (translin associated factor X interacting protein 1)
- PHKG1 (phosphorylase kinase catalytic subunit gamma 1)
- CDKN1B (cyclin dependent kinase inhibitor 1B)
- QRICH1 (glutamine rich 1)
- FCGBP (Fc gamma binding protein)
- PSKH1 (protein serine kinase H1)
- GSG1 (germ cell associated 1)
- LY6H (lymphocyte antigen 6 family member H)
- MRPS16 (mitochondrial ribosomal protein S16)
- ERBB2 (erb-b2 receptor tyrosine kinase 2)
- PLIN2 (perilipin 2)
- PTPRK (protein tyrosine phosphatase receptor type K)
- EDA2R (ectodysplasin A2 receptor)
- KDM3A (lysine demethylase 3A)
- SCN5A (sodium voltage-gated channel alpha subunit 5)
- TULP1 (TUB like protein 1)
- ZNF208 (zinc finger protein 208)
- GZMM (granzyme M)
- SSX5 (SSX family member 5)
- SALL2 (spalt like transcription factor 2)
- ACTL7A (actin like 7A)
- ATOH1 (atonal bHLH transcription factor 1)
- MUC2 (mucin 2, oligomeric mucus/gel-forming)
- OR7C1 (olfactory receptor family 7 subfamily C member 1)
- SLC7A5 (solute carrier family 7 member 5)
- ANKRD40CL (ANKRD40 C-terminal like)
- ARNT2 (aryl hydrocarbon receptor nuclear translocator 2)
- ADGRG6 (adhesion G protein-coupled receptor G6)
- AMELY (amelogenin Y-linked)
- PACRG (parkin coregulated)
- PPP1CC (protein phosphatase 1 catalytic subunit gamma)
- EDEM1 (ER degradation enhancing alpha-mannosidase like protein 1)
- PLEKHA6 (pleckstrin homology domain containing A6)
- P2RX4 (purinergic receptor P2X 4)
- SLC8B1 (solute carrier family 8 member B1)
- NEUROD6 (neuronal differentiation 6)
- EFNA1 (ephrin A1)
- PYY (peptide YY)
- GUCY2D (guanylate cyclase 2D, retinal)
- HMHB1 (histocompatibility minor HB-1)
- ODF1 (outer dense fiber of sperm tails 1)
- VASH1 (vasohibin 1)
- GFI1B (growth factor independent 1B transcriptional repressor)
- NKX3-2 (NK3 homeobox 2)
- WASHC4 (WASH complex subunit 4)
- TMEM121 (transmembrane protein 121)
- CTSD (cathepsin D)
- EFNA4 (ephrin A4)
- KLK5 (kallikrein related peptidase 5)
- TARBP1 (tRNA guanosine 2 -O-methyltransferase TARBP1)
